# CPC012 A549 24H-vu0418946-2-10.0

Organism: Homo sapiens
Source: Enrichr library LINCS L1000 Chem Pert
Set type: genes differentially expressed after treatment with a drug or compound
Resource: https://clue.io/

Up-regulated or higher (87):
ABCA4, ADAMTS8, ADH5, AKAP13, AKT1, ALDH4A1, ALDOB, AP2S1, AP3D1, APC2, APOA1, APOBEC3A, APOBEC3B, APOE, ARHGAP19, ARHGAP22, ASMT, B9D2, BIRC2, C19orf53, C5, CASC3, CAV2, CBLL1, CCDC92,
CCNA2, CDK6, CDKN2D, CREB1, CREBBP, CROCC, CSNK1G3, CYP1A2, CYP4F11, DACH1, DCAF11, DGCR6L, DPT, DPYSL4, EIF3M, EPOR, ETHE1, FAIM, FAM135A, FOXG1, GHR, GNL3L, GPR22, GTF2H3, GUCY1B1,
GYS1, HEMK1, HERC5, HSD17B11, HTR3A, IFT122, KCNJ12, LONP2, MPC2, NKAPD1, NOL3, NOX4, NR1H2, OGFRL1, PKP3, PLCE1, PPARG, PPP1R17, PPP6R1, PRKG1, PSMB8, PTK2B, RAP1GAP, SIRT3, SKIC2,
SLC2A6, SLC5A6, SNCA, SPACA9, STIMATE, TANK, TENT4A, TIMCC, TLCD3A, TLE6, TRIM13, ZC3H7B

Down-regulated or lower (126):
- GIPC1 (GIPC PDZ domain containing family member 1)
- CLDN9 (claudin 9)
- CDC14B (cell division cycle 14B)
- GPATCH3 (G-patch domain containing 3)
- GABRR2 (gamma-aminobutyric acid type A receptor subunit rho2)
- DUSP3 (dual specificity phosphatase 3)
- LSR (lipolysis stimulated lipoprotein receptor)
- CDS1 (CDP-diacylglycerol synthase 1)
- BID (BH3 interacting domain death agonist)
- GINS2 (GINS complex subunit 2)
- CPNE6 (copine 6)
- ARHGEF10 (Rho guanine nucleotide exchange factor 10)
- C2CD2 (C2 calcium dependent domain containing 2)
- ADGRB1 (adhesion G protein-coupled receptor B1)
- GRK3 (G protein-coupled receptor kinase 3)
- GUCA2B (guanylate cyclase activator 2B)
- DSG2 (desmoglein 2)
- ZNF83 (zinc finger protein 83)
- BATF (basic leucine zipper ATF-like transcription factor)
- GNPDA1 (glucosamine-6-phosphate deaminase 1)
- ADAM5 (ADAM metallopeptidase domain 5 (pseudogene))
- AAGAB (alpha and gamma adaptin binding protein)
- IFNA2 (interferon alpha 2)
- EIF4EBP1 (eukaryotic translation initiation factor 4E binding protein 1)
- ACRV1 (acrosomal vesicle protein 1)
- GGNBP2 (gametogenetin binding protein 2)
- ARMH3 (armadillo like helical domain containing 3)
- ANKHD1 (ankyrin repeat and KH domain containing 1)
- SMC4 (structural maintenance of chromosomes 4)
- ARHGAP28 (Rho GTPase activating protein 28)
- ARMC8 (armadillo repeat containing 8)
- TOR1A (torsin family 1 member A)
- NAXD (NAD(P)HX dehydratase)
- AMH (anti-Mullerian hormone)
- ZC2HC1C (zinc finger C2HC-type containing 1C)
- MYL9 (myosin light chain 9)
- BAHD1 (bromo adjacent homology domain containing 1)
- LAMA3 (laminin subunit alpha 3)
- PLEKHH3 (pleckstrin homology, MyTH4 and FERM domain containing H3)
- ANKRD36BP2 (ankyrin repeat domain 36B pseudogene 2)
- PSME2 (proteasome activator subunit 2)
- CA12 (carbonic anhydrase 12)
- OXCT1 (3-oxoacid CoA-transferase 1)
- CNIH1 (cornichon family member 1)
- STAT5B (signal transducer and activator of transcription 5B)
- BAD (BCL2 associated agonist of cell death)
- ESRRA (estrogen related receptor alpha)
- ARL1 (ARF like GTPase 1)
- GBA1LP (glucosylceramidase beta 1 like, pseudogene)
- CD84 (CD84 molecule)
- EPB41L1 (erythrocyte membrane protein band 4.1 like 1)
- HROB (homologous recombination factor with OB-fold)
- FPGS (folylpolyglutamate synthase)
- CEP135 (centrosomal protein 135)
- ACTB (actin beta)
- CHL1 (cell adhesion molecule L1 like)
- DAXX (death domain associated protein)
- DLX4 (distal-less homeobox 4)
- FGFR2 (fibroblast growth factor receptor 2)
- ELAVL4 (ELAV like RNA binding protein 4)
- CENPA (centromere protein A)
- BCAT1 (branched chain amino acid transaminase 1)
- APAF1 (apoptotic peptidase activating factor 1)
- TFDP1 (transcription factor Dp-1)
- CRISP3 (cysteine rich secretory protein 3)
- ADAM3A (ADAM metallopeptidase domain 3A (pseudogene))
- HDGFL3 (HDGF like 3)
- CES3 (carboxylesterase 3)
- FUBP1 (far upstream element binding protein 1)
- ARSB (arylsulfatase B)
- ALOX12B (arachidonate 12-lipoxygenase, 12R type)
- CCL18 (C-C motif chemokine ligand 18)
- GFI1B (growth factor independent 1B transcriptional repressor)
- CLSTN1 (calsyntenin 1)
- DEGS1 (delta 4-desaturase, sphingolipid 1)
- ATF4 (activating transcription factor 4)
- ZNF862 (zinc finger protein 862)
- CD7 (CD7 molecule)
- NRG1 (neuregulin 1)
- BTN3A1 (butyrophilin subfamily 3 member A1)
- H2AZ2 (H2A.Z variant histone 2)
- CRB1 (crumbs cell polarity complex component 1)
- C6orf62 (chromosome 6 open reading frame 62)
- ZNF10 (zinc finger protein 10)
- ACOT13 (acyl-CoA thioesterase 13)
- GABRG2 (gamma-aminobutyric acid type A receptor subunit gamma2)
- ARHGDIB (Rho GDP dissociation inhibitor beta)
- ASB1 (ankyrin repeat and SOCS box containing 1)
- LOC100507009
- DNPH1 (2'-deoxynucleoside 5'-phosphate N-hydrolase 1)
- GMIP (GEM interacting protein)
- APMAP (adipocyte plasma membrane associated protein)
- ANXA2 (annexin A2)
- CD47 (CD47 molecule)
- GPLD1 (glycosylphosphatidylinositol specific phospholipase D1)
- MELK (maternal embryonic leucine zipper kinase)
- ATP5MJ (ATP synthase membrane subunit j)
- RPN1 (ribophorin I)
- GUCY1A2 (guanylate cyclase 1 soluble subunit alpha 2)
- ZDHHC6 (zDHHC palmitoyltransferase 6)
- CBFA2T2 (CBFA2/RUNX1 partner transcriptional co-repressor 2)
- TIMM17B (translocase of inner mitochondrial membrane 17B)
- GTF2A1 (general transcription factor IIA subunit 1)
- SACK1E (scaffolding CK1 anchoring protein E)
- DPY19L2P2 (DPY19L2 pseudogene 2)
- C14orf93 (chromosome 14 open reading frame 93)
- NR2E3 (nuclear receptor subfamily 2 group E member 3)
- GPR25 (G protein-coupled receptor 25)
- ATP6V1D (ATPase H+ transporting V1 subunit D)
- FERMT2 (FERM domain containing kindlin 2)
- KNOP1 (lysine rich nucleolar protein 1)
- CD86 (CD86 molecule)
- PVR (PVR cell adhesion molecule)
- AGGF1 (angiogenic factor with G-patch and FHA domains 1)
- CDKL5 (cyclin dependent kinase like 5)
- KRIT1 (KRIT1 ankyrin repeat containing)
- H2AC8 (H2A clustered histone 8)
- ARHGEF40 (Rho guanine nucleotide exchange factor 40)
- AP4S1 (adaptor related protein complex 4 subunit sigma 1)
- UBE2L6 (ubiquitin conjugating enzyme E2 L6)
- EPHB2 (EPH receptor B2)
- HLA-DRA (major histocompatibility complex, class II, DR alpha)
- KLHL35 (kelch like family member 35)
- ZNF821 (zinc finger protein 821)
- RPL39L (ribosomal protein L39 like)
- CRK (CRK proto-oncogene, adaptor protein)
